Organism: Homo sapiens
Source: Harmonizome dataset CMAP Signatures of Differentially Expressed Genes for Small Molecules
Set type: small molecule perturbation
Association: gene-small molecule associations by differential expression of gene following small molecule perturbation
Measurement: gene expression by microarray

Increased expression (98):
RNF6, B9D2, RASGRP2, ITSN1, CDK3, BAZ1B, SNW1, TOP3A, LMF2, SIPA1L1, ZNF467, WAPL, LRP2, MAP2K4, MVD, SMAD3, SCGB2A2, NDNF, ACVR1B, P2RX7, ADGRA3, GNL1, FZD1, TM4SF5, FAM149B1,
TRA, VILL, CACTIN, CLCA1, SNCA, LSM14B, EEF2KMT, HNRNPU, AREG, DSTYK, ZNF93, ZC3H13, RBM19, KIAA0753, ERAP1, CXCR3, RUSC2, S100A12, EFNB3, PEX1, RHOD, RNF167, LPAR2, CREM, DTNA,
KYNU, OAS3, MAX, FCHO1, EPHX1, RBM48, RGS14, NFKBIB, SRSF1, GALNT10, MAP4K1, N4BP1, TAX1BP3, C1orf105, TMOD1, HEMK1, STK38L, FCMR, PICK1, MAP1A, DKK2, PAFAH1B2, RDX, TRD, NRP1,
BMAL1, ACOX1, APOBEC1, PTGER4, H2BC21, VIPR2, FLRT2, BLZF1, CHRNA5, FAM3A, ZNF609, SOAT1, ELK1, KLF6, LDB1, SSBP3, SHB, SLC35E2A, CADM1, PLEKHF1, SLC16A3, AP2S1, VAMP2

Decreased expression (97):
- ACO1 (aconitase 1)
- AGBL5 (AGBL carboxypeptidase 5)
- ANKZF1 (ankyrin repeat and zinc finger peptidyl tRNA hydrolase 1)
- ARHGAP4 (Rho GTPase activating protein 4)
- ARID3B (AT-rich interaction domain 3B)
- ARID5A (AT-rich interaction domain 5A)
- ARRB1 (arrestin beta 1)
- ATP6V0E2 (ATPase H+ transporting V0 subunit e2)
- ATXN2 (ataxin 2)
- BAMBI (BMP and activin membrane bound inhibitor)
- BBS1 (Bardet-Biedl syndrome 1)
- BICRA (BRD4 interacting chromatin remodeling complex associated protein)
- C11orf21 (chromosome 11 open reading frame 21)
- C1orf56 (chromosome 1 open reading frame 56)
- C1QTNF3 (C1q and TNF related 3)
- CAMTA2 (calmodulin binding transcription activator 2)
- CD82 (CD82 molecule)
- CGREF1 (cell growth regulator with EF-hand domain 1)
- CHST12 (carbohydrate sulfotransferase 12)
- CLDN15 (claudin 15)
- CUL9 (cullin 9)
- DBF4B (DBF4B-CDC7 kinase regulatory subunit)
- DSE (dermatan sulfate epimerase)
- DYM (dymeclin)
- ERN2 (endoplasmic reticulum to nucleus signaling 2)
- ETV4 (ETS variant transcription factor 4)
- F3 (coagulation factor III, tissue factor)
- FANCE (FA complementation group E)
- FKBP14 (FKBP prolyl isomerase 14)
- FKBPL (FKBP prolyl isomerase like)
- GBF1 (golgi brefeldin A resistant guanine nucleotide exchange factor 1)
- GIMAP6 (GTPase, IMAP family member 6)
- GNA12 (G protein subunit alpha 12)
- GNG7 (G protein subunit gamma 7)
- H2BC10 (H2B clustered histone 10)
- HOXA1 (homeobox A1)
- INPP5E (inositol polyphosphate-5-phosphatase E)
- KCNK5 (potassium two pore domain channel subfamily K member 5)
- KMT5A (lysine methyltransferase 5A)
- LINC00339 (long independently transcribed non-coding RNA 339)
- MACIR (macrophage immunometabolism regulator)
- MAST3 (microtubule associated serine/threonine kinase 3)
- MCUB (mitochondrial calcium uniporter dominant negative subunit beta)
- MKS1 (MKS transition zone complex subunit 1)
- MREG (melanoregulin)
- MUM1
- NECAB3 (N-terminal EF-hand calcium binding protein 3)
- NHEJ1 (non-homologous end joining factor 1)
- NHERF1 (NHERF family PDZ scaffold protein 1)
- NOTCH1 (notch receptor 1)
- NPIPB15 (nuclear pore complex interacting protein family member B15)
- NT5DC3 (5'-nucleotidase domain containing 3)
- PAN2 (poly(A) specific ribonuclease subunit PAN2)
- PDSS2 (decaprenyl diphosphate synthase subunit 2)
- PLA2G12A (phospholipase A2 group XIIA)
- PRKAB2 (protein kinase AMP-activated non-catalytic subunit beta 2)
- PROS1 (protein S)
- RABL6 (RAB, member RAS oncogene family like 6)
- RANGRF (RAN guanine nucleotide release factor)
- RHOBTB1 (Rho related BTB domain containing 1)
- RPL13P5 (ribosomal protein L13 pseudogene 5)
- RTL8C (retrotransposon Gag like 8C)
- SERTAD3 (SERTA domain containing 3)
- SLC25A22 (solute carrier family 25 member 22)
- SNX15 (sorting nexin 15)
- SPAG1 (sperm associated antigen 1)
- SPATA2L (spermatogenesis associated 2 like)
- SPC25 (SPC25 component of NDC80 kinetochore complex)
- STAG3L1 (STAG3 cohesin complex component like 1 (pseudogene))
- STAM (signal transducing adaptor molecule)
- STEEP1 (STING1 ER exit protein 1)
- TBP (TATA-box binding protein)
- TGFBR3 (transforming growth factor beta receptor 3)
- TKFC (triokinase and FMN cyclase)
- TLN1 (talin 1)
- TMA16 (translation machinery associated 16 homolog)
- TMA7 (translation machinery associated 7 homolog)
- TMEM184B (transmembrane protein 184B)
- TMOD3 (tropomodulin 3)
- TPRA1 (transmembrane protein adipocyte associated 1)
- TRIM66 (tripartite motif containing 66)
- TRPV2 (transient receptor potential cation channel subfamily V member 2)
- TTLL12 (tubulin tyrosine ligase like 12)
- TUBA3C (tubulin alpha 3c)
- TUBGCP5 (tubulin gamma complex component 5)
- UEVLD (UEV and lactate/malate dehyrogenase domains)
- UNC93B1 (unc-93B1 regulator of TLR signaling)
- WARS2 (tryptophanyl tRNA synthetase 2, mitochondrial)
- XRCC1 (X-ray repair cross complementing 1)
- XYLT2 (xylosyltransferase 2)
- ZBED1 (zinc finger BED-type containing 1)
- ZBTB10 (zinc finger and BTB domain containing 10)
- ZDHHC18 (zDHHC palmitoyltransferase 18)
- ZNF253 (zinc finger protein 253)
- ZNF408 (zinc finger protein 408)
- ZNF623 (zinc finger protein 623)
- ZNF816 (zinc finger protein 816)

Gene set: alpha-estradiol-1151
